AA-99-HG96_0.1uM
Homo sapiens, Harmonizome dataset NIBR DRUG-seq U2OS MoA Box Gene Expression Profiles

Dose=0.1uM, Amperozide, Dopamine D2 Antagonists;5-HT2A Antagonists targeting HTR1E, HTR1F (Novartis, 73333)

Link: https://pubchem.ncbi.nlm.nih.gov/compound/73333
Set type: drug perturbation
Association: gene-drug perturbation associations by differential expression of gene following drug perturbation
Measurement: gene expression by RNA-seq

Increased expression (15):
- RPS10-NUDT3 (RPS10-NUDT3 readthrough)
- NOC4L (nucleolar complex associated 4 homolog)
- SMPDL3A (sphingomyelin phosphodiesterase acid like 3A)
- FES (FES proto-oncogene, tyrosine kinase)
- RPLP2 (ribosomal protein lateral stalk subunit P2)
- CCNI (cyclin I)
- RPS15 (ribosomal protein S15)
- COX5B (cytochrome c oxidase subunit 5B)
- KRT81 (keratin 81)
- SLC12A7 (solute carrier family 12 member 7)
- UFSP2 (UFM1 specific peptidase 2)
- RBP1 (retinol binding protein 1)
- TBC1D32 (TBC1 domain family member 32)
- CPA4 (carboxypeptidase A4)
- MIEN1 (migration and invasion enhancer 1)

Decreased expression (6):
- DHX33 (DEAH-box helicase 33)
- MYC (MYC proto-oncogene, bHLH transcription factor)
- PRPF4 (pre-mRNA splicing tri-snRNP complex factor PRPF4)
- COPS7A (COP9 signalosome subunit 7A)
- NAPG (NSF attachment protein gamma)
- SMG1 (SMG1 nonsense mediated mRNA decay associated PI3K related kinase)
